# GR-135531

Organism: Homo sapiens
Source: Enrichr library LINCS L1000 Chem Pert Consensus Sigs
Set type: genes differentially expressed after treatment with a drug or compound
Resource: https://maayanlab.cloud/sigcom-lincs/#/Download

Up-regulated or higher (243):
APOC1, LSM2, CDO1, BST2, CR2, NPY1R, TSPYL5, KCNN2, HEY1, LTF, IFI6, LRP12, RRP8, UBR4, IARS2, RFK, DSP, CHI3L2, ADAMDEC1, SSR3, ITGB3, TMEM255A, LAPTM4B, PLK1, DLX5,
CLGN, NTS, CD38, ANPEP, CTSH, CYCS, SAMSN1, PSMD2, MAGEA6, IRS2, CCNB2, CYP11A1, SLC4A4, BTK, MMP9, IFI35, CCL19, SST, RGS1, EMP3, ZDHHC6, ICAM2, TIMM13, SLC7A5, MPP1,
SCG3, MCUR1, GREB1, HMGN5, SEC61G, SFRP1, FKBP1B, NCALD, PIR, PNKP, PDZRN3, ARHGAP19, MPDZ, UGT2B28, MAGEA3, PLGRKT, HPSE, CADM1, PAQR3, ZFHX3, MYCN, CREM, GGH, IFNG, WIPF1,
CCL5, RPS4Y1, HNRNPL, NPY, GGCT, NRCAM, TFRC, ALDOB, SLC7A7, PUF60, CCL4, CPM, BICRAL, C7, XK, CLEC11A, ADAM12, SRC, CYBA, IRF4, CCL13, HMGCS1, ACP5, TSNAX, AKAP12,
MFAP3L, RTN1, WDR7, SATB2, IFI27, DEPTOR, VLDLR, KIF14, SLC47A1, SOBP, HBD, MT1M, OAS3, PAIP1, P2RX4, GLDC, SHTN1, TAF15, FTL, KRT81, RNF167, DAPK1, COCH, SNX10, CA2,
MRPS30, TAC1, UBE2C, FBN2, CCN3, CYP1B1, TMSB15A, ANKRD10, ADGRG2, KIT, CHST11, SGCB, CDH2, STAT1, CNPY3, TLE1, LACTB2, IQGAP2, HERC5, MAOB, LAGE3, ELOVL5, TNFRSF11B, FBXO11, PCDH9,
MCUB, STK26, EIF1AY, ABCC4, GPATCH8, LUM, CTH, SFPQ, SCG2, HDAC1, ETNK1, ANK2, HSPA2, TPX2, MCOLN3, PLP1, BEX1, PCK1, PTP4A1, EAF2, ELOVL4, HOXC6, ANO1, EGR3, TCEAL9,
ENY2, CENPF, CDC20, MAGEA12, SHOX2, PMP22, KYAT3, KRT10, DIRAS3, PRAME, CCL8, STIMATE, RGS20, STX1A, CALML5, TNC, AP2M1, JMJD6, GLO1, DPY19L1, VEGFA, TPD52, COL6A2, JAM3, LAMP5,
NTRK2, COL1A2, CLIC1, ZNF706, FZD10, PSMB8, TMEM100, MFSD12, LSM5, GRB14, ULK2, DNAJB6, EGR2, HMG20B, UFM1, CD52, TOX, GMPR, OXTR, SMAD2, DLK1, CACYBP, FRZB, SLC19A2, BCL2A1,
CKS1B, NPAS2, COL4A3, FADS1, ARPP19, EFCAB11, GATA3, FXYD2, CDH1, ISCA1, ITM2C, IMPA1, FOCAD, MUC16, MAGEA1, PCK2, GCH1, DNALI1

Down-regulated or lower (248):
ABHD6, ACAT2, ACKR3, ADAM28, ADAM9, AGR2, AK1, AKR1C1, AKR1C2, AKR1C3, ALDH1A3, ALDH3B1, AMOTL2, ANXA10, ANXA3, AREG, ASPN, ATP6V1D, BASP1, BID, BIN1, BLCAP, BLNK, BMP2, BMP4,
BPIFA1, C4BPA, C4BPB, CA12, CAVIN2, CCDC6, CCN1, CD36, CDA, CDK14, CDK4, CDS1, CEACAM5, CEACAM6, CEACAM7, CEMIP, CEP68, CES1, CETN2, CFB, CFI, CHST15, CLCA4, CLDN1, CLIC3,
CLNS1A, CLTB, CNOT4, COL5A2, COPS7A, CRABP2, CREB1, CRISP3, CRYAB, CRYBG1, CTBP1, CTNND1, CTSE, CXCL8, CYP4B1, DDIT4, DENND1B, DFFA, DHFR, DHRS9, DIPK1A, DTX4, DUOX1, DUOX2, EDEM3,
EFNA1, EHF, ELK3, ENPP1, EPB41L4B, EPHA2, ERLIN2, EXPH5, FAM107A, FBLN1, FERMT1, FGFBP1, FGFR3, FST, GALNT12, GALNT14, GALNT3, GALNT6, GAS1, GASK1B, GATA6, GLCE, GLUL, GNAS, GPRC5A,
GPX2, GTF2I, HACD1, HBB, HEATR1, HK2, HP, IKZF1, IL1RN, IMPA2, INPP5F, ITGA6, ITGB6, JAG2, KAZN, KCNJ15, KCNK1, KCTD12, KLF4, KLK10, KLK11, KLK12, KMT5B, KRT13, KRT19,
KRT5, LCN2, LIMA1, LMAN1, LOX, LOXL2, LPIN1, MBP, MCAM, MECOM, MGLL, MMP7, MPZL2, MRPS2, MSLN, MSRB1, MTA1, MYO1B, NECAP1, NFATC3, NME4, NPEPL1, NR1D2, NSDHL, NT5DC2,
OPHN1, OSBPL2, PACSIN2, PAK1, PCP4, PDCD4, PDZK1IP1, PHACTR2, PI3, PITX1, PLBD1, PLEK2, PLK2, PLS3, PLXNB2, PPDPF, PPL, PPM1H, PPP1R3C, PPP2R5E, PSCA, PVALB, RAB11FIP1, RARRES2, RASA4,
RBL2, RFTN1, RGCC, RIPOR2, RSF1, S100A14, S100A2, S100A8, S100A9, S100P, SCARB2, SCGB1A1, SCNN1A, SCYL2, SDC2, SEL1L3, SELENBP1, SEMA3F, SERPINB5, SERPINF1, SERPINH1, SHB, SLC25A1, SLC38A1, SNX7,
SORL1, SOX9, SPARC, SPATA20, SPINK1, SPINK5, SPRR3, ST3GAL5, STC1, STUB1, SYNGR3, TACSTD2, TAGLN, TBC1D9, TCF4, TCN1, TCTA, TGFBR2, TGM1, THBS2, THY1, TIMP3, TJP2, TM4SF1, TMCC1,
TMEM131L, TMEM243, TMPRSS4, TMT1A, TNFRSF10B, TNFRSF21, TPM2, TRIM22, TRIM29, TRIM44, TRIP6, TSPAN1, TULP3, USP4, VOPP1, VTCN1, WNT5A, WSB1, YWHAH, ZBTB18, ZNF22, ZNF264, ZNF91
